Organism: Homo sapiens
Source: Enrichr library LINCS L1000 Chem Pert
Set type: genes differentially expressed after treatment with a drug or compound
Resource: https://clue.io/

Up-regulated or higher (125):
AASS ACTG1 ADCY2 ADCYAP1 ADH5 AKR1B1 ALDH1L1 ALDOB ALG12 ANGPT2 ANP32A APMAP APOB APOE ARHGAP28 ARHGEF3 ARID4B ASB4 ASPN ASRGL1 ATP2B3 BAHCC1 BNC2 BRD3OS BTF3P11
C11ORF48 C2CD5 CAPRIN1 CAPZA2 CBLL1 CCDC106 CCL25 CCR9 CDC40 CDH3 CDHR1 CEBPD CEP76 CFH CGGBP1 COL8A2 CPA4 CPD CPED1 CRBN CREB1 CTRB2 CYLD CYP2W1 DCAF10
DICER1 DLEC1 DNAH9 DNAJB4 DPM2 DYNC2LI1 EDEM3 EI24 EPHA3 ERAP1 ERLIN1 FAM149B1 FBXO9 FDFT1 FERRY3 FOXRED2 FRMPD1 GABRB3 GAPDH GFI1 GNL3L GPD2 GRID2 GYS1 HLF
HNF4G HNRNPAB HOMER2 HSD17B11 IL16 IRS4 ITGA4 ITSN2 JUN KDM4A MAIP1 MARS1 MEAK7 MOG MPC2 MVB12B NPBWR2 NPRL3 NR4A1 OAT OR10J1 P2RY13 PAIP1 PAX4 PCDH7
PKP3 PLCE1 PMM2 PMP22 PPARG PPFIBP2 PRKAG2 PTK2B RAC2 REEP5 RRP8 SMC1A SNCA SOS2 SPACA9 STXBP2 TAOK2 TAPBPL TBC1D1 TCERG1 TCF7L2 TMCC1 TRIM13 UNC93B1 WWC2

Down-regulated or lower (129):
PSME2 COPB2 TMED10 COL4A6 NTRK2 STAT5B ALOX12 TFDP1 GPX7 CCL22 FOLH1 ASB8 CHST3 GNAS CD47 ADGRE3 KYAT3 CTTN KIFBP AMH DR1 CENPN DOT1L MACF1 BCL6
TOR1A CETP BMP15 AJAP1 ELOVL5 FBXO5 DUSP3 CD86 ADSS2 ANO10 GNPAT ACTR5 TIMM17B CNTLN CHRNA5 ZNF862 ADD3 CALU ADAM5 DLX4 CAPRIN2 GP2 CENPA ADCY1 CDKL5
FRAT2 RPN1 AGGF1 CDH2 RAB27A POLG2 AP4S1 TUBB6 WASF3 CDK2 IKBKE ATP8B4 CDH18 FBXW4P1 B4GALT7 ALAD EIF4EBP1 H2AC8 KIF14 ART3 DBN1 ATP6V1D SACK1E NUP133 OXCT1
JMJD6 FEV GFI1B GUCY1A2 ARL6IP4 DAXX TGFBR2 ANKRD2 CLDN11 SUGCT PCM1 CRK IKBKB FCAR ANKRD36BP2 CCT7 FGFR2 ASNS ANXA2 LAGE3 DDB2 GMIP GMNN CNOT4 CDC14A
PIP4K2B ALDOA PLCB3 RPL39L GP9 FDPS FLJ11292 DNAJC9 CRISP3 APOA1 ADAMTS2 GARNL3 ASB1 DEGS1 ADK ACOT13 NRSN2 ASGR1 APAF1 DCAKD ELMO1 FERMT2 CCNC SATB1 AMOT
EED HROB ARL1 EGFR

Set: CPC006 HT29 24H-dg-041-40.0
